# S-propranolol-6343

Organism: Homo sapiens
Source: Harmonizome dataset CMAP Signatures of Differentially Expressed Genes for Small Molecules
Set type: small molecule perturbation
Association: gene-small molecule associations by differential expression of gene following small molecule perturbation
Measurement: gene expression by microarray

Increased expression (99):
NR4A1 ITIH2 SULT1A2 PDLIM7 TRANK1 OPA3 ZNF573 XIAP SYK PDCD2 HOXC11 LMO7 FGF1 MB KLK7 LIMK1 HOXC10 ITGB5 L3MBTL1 SPRED2 THRA MAP2K7 DCTN1 ELMO2 HEXIM1
MYOF CA5BP1 CA9 RPAIN PTPN12 GBP1 NR4A2 SYDE1 ATF6B HOXA1 IKZF5 GFOD2 HCFC1R1 IFT122 EFNA3 COBLL1 PTPN11 NPAS2 VGF ARSB WDR33 AP3D1 CCPG1 PLD2 CIAO3
ARHGAP1 AP1S1 GPD2 CABYR WDR1 VN1R1 PAPPA2 NEK11 PLCH1 KPLCE TNFSF9 IGFBP1 CLTB NDE1 PPP4R4 APOD PASK B3GNT3 LIMD2 UBE3B KMT5A HLA-DOA KCNJ5 BNIP1 MAP2K2
G3BP1 SH2B1 BTN3A2 APOLD1 MINK1 ZNF446 MORC1 RAB36 IL2RB KRAS TEF MCF2L HOXB5 FGL1 DENND3 PCDHGA10 RHOT2 COL1A1 ACVR1B APOC1 RNF19B KIAA0509 ITPR3 TRAPPC6A

Decreased expression (100):
AAAS, ABCA11P, ABHD11, ACTG2, ADAM15, ANKZF1, ARHGDIB, ARHGEF5, B3GNT2, BAHD1, BAK1, BBS7, BCCIP, BEND5, C1R, CCDC25, CCNT1, CCZ1B, CD70, CINP, CLEC2B, CNNM4, COG7, CTC1, CYP26B1,
DNAJB2, DOLK, ECM1, EDC3, EEIG1, ENO2, EOLA2, FSTL3, FUZ, GALNT14, GID4, GNG4, GTF2F2, H2AC14, H3C8, HDAC9, HERC2P3, HOXC5, JHY, JUP, KIAA0753, KIAA1549L, KPTN, LYPD1, MAGEH1,
MBIP, METTL25B, NCAPH, NDRG4, NECAP2, NME6, NOTCH1, NR1H3, NT5DC3, NT5E, PACSIN3, PCID2, PLA2G15, PMEPA1, POLR2J2, PPP2R2D, RNF146, RNH1, RUSC2, SDC3, SECISBP2, SH2D4A, SLC17A5, SLC35C1, SLC35F6,
SLC35G2, SLC43A1, SND1-IT1, SREBF1, SUGP1, TAF12, TAF13, TAF15, TAOK1, TGFB3, TH, TMEM131L, TMEM209, TNRC6B, TRMU, TTC31, UGGT1, VPS35L, VPS4A, WNT7A, YIPF1, ZBTB48, ZDHHC14, ZNF528, ZNF862
